Organism: Homo sapiens
Source: Harmonizome dataset Carcinogenome Chemical Perturbation Carcinogenicity Signatures
Set type: small molecule perturbation
Association: gene-small molecule perturbation associations by differential expression of gene following small molecule perturbation
Measurement: gene expression by L1000 assay

Increased expression (87):
IL1B, CXCL2, HMOX1, CTSL, UGDH, KCTD5, IER3, PSMD2, FKBP14, DRAP1, NUCB2, DNAJB2, TNIP1, CCNA1, SERPINE1, RELB, AXIN1, H2BC12, FHL2, VAT1, RIC8A, CHIC2, IGF1R, MLLT11, CXCL3,
ABHD6, HSPA1A, PYCR1, HBA1, SQSTM1, GNA15, KIF5C, STC2, G0S2, HBEGF, CANT1, STX4, FAT1, KIFC3, CSF2, CEMIP2, RPN1, CXCL1, CDPF1, AKT1, ASNS, GARS1, RGS2, NFKBIA, GLRX,
P4HA2, LIF, CXCL8, BMP4, PHKA1, IL6, TERF2IP, MMP1, MAFG, DYNC1LI2, WDR44, DENND5A, KLHL36, CSNK1E, TXNRD1, SLC2A6, KLHL21, COPB1, ZC3H12A, IL11, EPHA2, XPO6, MTHFD2, PSMD13, IL1A,
INPP4B, PXDC1, CCL4, SAA2, SMAD3, CCL20, CCDC92, IL24, TBXA2R, RAB11FIP5, NAP1L4, MAFF

Decreased expression (146):
SLC5A6 SCYL3 CCNB1 PRPF4 PRR15L CDC45 RPIA MSMO1 TRAP1 KIF20A TCEA2 HEATR1 CDC20 MRPS2 ZNF280D CLPX OXA1L TRIP13 PRKAG2 HMGCR TSC22D3 SYNE2 ALDOC HACD3 PPIP5K1
CDK1 SCGB1D1 MRPS16 CARMIL1 ALAD XPA HADH CIAPIN1 TP53 EML4 ZNF571 CD302 C1QBP RPS5 LOC128966570 TFDP1 TCTN1 HSPD1 CAPN1 RNF103-CHMP3 ABITRAM SH3D19 CRTAP NELFCD VDAC1
MRPL12 POLE3 GNAS ATP5PO INSIG1 BSPRY FIRRM PSME1 NFIL3 ZNF510 FASTKD3 CD58 ASH1L DNAJC15 POLR2M LRP5 CD320 GYG1 GTF2A2 WDR70 SERPINF1 FAU OCLN TROAP DHX35
TRIM52 AGPAT2 SIDT1 BZW2 ZNF529 GRID1 TSPAN3 TRAT1 SINHCAF MYZAP STX17 FDFT1 RAD51C SULT1E1 VGLL3 TARBP1 DPYD C1QTNF3 P2RY2 MX2 SLC25A5 FPGS STOML2 RPL10A SLC15A2
PLAC8 EEF2 SMU1 NCBP1 SCGB1A1 MGAT4A KPNA5 RAB33B NDUFA8 DCAF17 ROS1 WDR33 MAPKAP1 BCS1L NUP133 RAD23B TIPRL USP39 BPIFA1 NYNRIN NKRF MCPH1 SCD PEX11B ADI1
CD46 DAND5 ABI3BP ELOVL6 MTRR NSA2 PLSCR1 CCNA2 TPX2 PEX13 ADAMTSL3 CS PPP6C CDC42 COQ4 SCN7A SCAI BIRC5 SLC29A2 MUC1 ODF2

Gene set: CRCGN015_MCF10A.TP53.M_24H:F01
diethylstilbestrol 100.46 um perturbation at 24 h in MCF10A.TP53.M (Carcinogenome)
